Regulation Early Development Cnot3 GSE64455 1
Mus musculus, Enrichr library RNAseq Automatic GEO Signatures Mouse

Study: GSE64455
Set type: genes differentially expressed between conditions of a GEO RNA-seq study

Up-regulated or higher (250):
2700049A03Rik Aaas Abcf3 Abhd4 Acads Acot13 Actn1 Adamts7 Adgrg7 Afdn Afg2a Aifm2 Akr1b10 Alad Aldh7a1 Aldoa Ampd2 Ankrd26 Anxa7 Ap1g2 Apex1 Aph1b Appl2 Arhgap32 Arhgap9
Arln Armcx4 Dok1 As3mt Asl Atad3a Bax Bbc3 Ca2 Ca3 Capn2 Carmil2 Cass4 Ccdc22 Ccdc88b Ccl9 Ccng1 Cdc42bpb Cdca7 Cdk5rap3 Cdt1 Cep131 Cercam Cish Clgn
Clpp Cry1 Ctc1 Cwc22 Cxcr5 Cyp4f16 Ddah2 Dgcr6 Dglucy Dip2c Dnah1 Dnmt3b Dpp7 Dscc1 Dtx4 Dusp5 Dync1i2 Eda2r Edc4 Eef2kmt Eif2ak4 Eif2b4 Eif3g Eml2 Epb41l4b
Epb41l5 Ephx1 Eps8l2 Etv5 Exo1 Exoc4 Exosc5 Exosc7 Fabp5 Fam78b Farsa Fbxw8 Fcer1g Fgl2 Fpgs Fxr1 Gadd45gip1 Gatb Gbp3 Gbp5 Gnl3 Gprasp1 Gprasp2 Gsn Gvin1
Gvin2 Haus1 Haus4 Haus5 Hook2 Hs1bp3 Htra2 Ifi30 Impdh2 Ints10 Ints2 Iqcc Jcad Kank3 Katna1 Khk Krt18 Lap3 Las1l Lrmda Lrrc9 Maoa Mapkapk3 MARC2 Mavs
Mcf2l Mcm3 Mcm4 Mcm6 Mcm7 Med17 Med23 Mettl13 Mgmt Mri1 Mrm3 Mrpl44 Mrps22 Mrps30 Msh2 Msl3l2 Msto1 Mtg1 Mutyh Myadm Myh10 Myo1g Nckap5l Ngdn Ngrn
Nkg7 Nln Nob1 Noc3l Noc4l Nostrin Npl Nt5c Nthl1 Orc1 Osbpl1a Paics Palm Parp1 Pde8a Pef1 Pepd Pex39 Pfkp Pgm2 Pgm3 Phlda3 Pik3c3 Pim1 Pja1
Pkn3 Pla2g4a Plcb3 Plcd3 Pnpla7 Pola2 Pomt1 Ppan Ppt1 Prkca Prodh Prpf38a Prr13 Psrc1 Ptprf Pwp1 Qtrt1 Rab3gap2 Rapgef3 Reps1 Rpain Rpl7l1 Rrad Rrp9 S1pr3
Sae1 Scpep1 Sell Sema6d Sestd1 Sf3b3 Sh2d5 Slc25a13 Slc9a2 Smarcb1 Snw1 Socs2 Spice1 Spout1 Spred3 Stum Stxbp2 Suclg1 Suclg2 Syndig1l Syngap1 Taf4b Tbrg1 Tcam1 Tigd2
Timeless Tjp2 Tm2d3 Tmem200b Tmem43 Tnfrsf10b Tnfrsf26 Top1mt Trit1 Tubb2a Tubb2b Umps Utp18 Utp25 Vash2 Vps35l Washc2 Wdr74 Zbtb7b Zcchc10 Zfp105 Zhx2 Zmat3 Zscan18 Zwint

Down-regulated or lower (250):
2510009E07Rik 2610008E11Rik 5031439G07Rik 9930111J21Rik2 Ablim1 Ache Adamtsl2 Agpat3 Akirin1 Als2cl Ankrd22 Arhgef11 Arhgef5 Arl4c Arl5b Arnt Arrdc3 Arsb Asb2 Ash1l Atp11c Atp13a3 Atp2a3 Atp6v0a2 Atrnl1
Axin2 B3gnt5 Bach1 Bank1 Bcl6 Bmi1 Bpnt2 Cabp4 Cacna1e Cacnb1 Castor2 Cbfa2t3 Ccdc186 Ccdc33 Ccm2l Cd180 Cd22 Cd37 Cd79a Cdc27 Cdk19 Celf2 Cep164 Cfl1 Cflar
Chml Chst15 Chst3 Chsy1 Clcn4 Cldn4 Cnnm4 Cnot3 Cox7a2l Cpeb4 Cracdl Csgalnact1 Cyth4 Dennd1b Dlx1 Dnai4 Dnase1l3 Dpy19l4 Dstyk Edaradd Ehd2 Eif2ak3 Ell3 Enpp6 Eps8l1
Etnk1 Extl3 Eya1 Eya2 Fam169b Fam3c Fbxl12 Fndc9 Fry Fxyd6 Galnt14 Gas2l3 Gbp4 Gbp9 Gcnt1 Gdf11 Gfi1 Gm16867 Gm5864 Gm9821 Gng2 Gngt2 Gpr146 Gpr157 Gria2
H2ax H2az2 H2bc21 Heyl Hipk3 Hivep3 Ifi213 Ifit1bl1 Ighv1-23 Ighv1-67 Ighv1-78 Ighv14-2 Ighv8-2 Il1r1 Il21r Inip Irag1 Itgam Itgav Itpr3 Kcnj2 Kcnq4 Laptm5 Lax1 Lbh
Lcp2 Lig4 Lin7c Loxhd1 Lpcat1 Lpcat2 Lrrc15 Lrrc8b Mapk8 Mecp2 Mgll Mid1 Mmp13 Mmrn1 Moap1 Mrgpre Msn Myl6 Myo5a Myom2 Nfatc2 Arc Nrgn Ntn1 Nuak1
Nudt4 Orai2 Ormdl3 Pag1 Parvb Pcdh9 Pcp4l1 Pde1b Pde9a Pigm Pik3c2b Pip4k2a Pkig Plekhm3 Ppl Ppp1r11 Ppp1r15b Ppp1r16b Ppp3ca Ppp6r2 Prkcb Prkce Psen2 Ptp4a2 Ptprcap
Purb Rapgef4 Rassf2 Rassf3 Rcsd1 Reep5 Rfk Rnf145 Rnf157 Rnf187 Rnf38 Robo3 Robo4 Rtl6 Samd9l Sbf2 Cd36 Scn2b Sdc4 Selenom Selenow Sgk1 Sh2b3 Sh2d2a Sit1
Ska2 Slc12a6 Slc12a7 Slc16a10 Slc39a3 Slc4a7 Slit1 Smpd1 Smtnl2 Snn Sp4 Spef1 Stau2 Strn3 Tbx6 Tgfbr1 Tgtp2 Tmcc1 Tmem123 Tmem132e Tmem170b Tmem245 Tmem255a Tnfrsf13c Tnfrsf8
Tpgs2 Trak2 Trp53i11 Trp53inp2 Trpa1 Ttll11 Ttyh3 Unc93b1 Usp49 Ust Vangl2 Vma21 Wdtc1 Wnk2 Wsb2 Xkr7 Yod1 Zap70 Zbtb18 Zcchc24 Zfp26 Zfp326 Zfp81 Zfp91 Zfp961
